Set: CPC014 PC3 24H-h7270-10.0
Species: Homo sapiens
Database: Enrichr library LINCS L1000 Chem Pert
Set type: genes differentially expressed after treatment with a drug or compound
Resource: https://clue.io/

Up-regulated or higher (149):
NRXN2, ZNF814, PATJ, WASHC3, NEUROG3, COCH, BMP15, PIN1P1, DCTD, OAT, EI24, FBXL12, AKR1C2, BCL7C, NFIB, CYP2R1, EPB41L1, AVEN, ZNF813, MTMR7, ATP5F1D, CORO1A, PMPCA, RASA1, ODR4,
CA12, LDLRAP1, PCNX1, CYP51A1, PTK2B, DTNA, DR1, CA5BP1, PPFIBP1, DST, HUS1, OGFRL1, MSX1, EDA, CRH, WWC2, ATP6AP2, NAP1L1, CD58, LAMA3, FZD9, APMAP, ST3GAL6, NPR2, SMC1A,
IFT74, TCP10L3, PTGES, CCKBR, RNF34, PDE3B, GNAI3, ARHGAP28, CACNA1F, ADH5, COPS7B, KCNA3, PBX1, SRCAP, MEIS3P1, TCF20, LAP3, COPZ2, EHD2, PDGFRA, NCR3, PTPRF, ACAT2, PRPSAP2, PPP2R5D,
TAF1A, DNMT3L, NEU2, ZNF586, C2CD3, AK2, CA4, GADD45A, CDKN2A, KCTD14, AOX1, ATXN2L, HLA-DRA, NBR1, CCT6A, PMEPA1, AP1S1, HIGD1B, HDAC6, FBXO24, THAP12, PAGR1, ERBB3, ZNF816, KCND2,
MAP2K2, GTF2E2, ARID1A, IPO13, FCER1G, MT1G, CDK13, TMEM230, ALDH1B1, PPP1R3D, CACNA1D, PLPBP, CLDN18, INVS, ARSD, MELK, HUNK, P4HA2, EDDM3B, PNP, PPP6R1, APOE, SPICE1, ITGB3, CALU,
DICER1, TCP11L1, ATP6V0A2, DSG2, HTR5A, HAVCR1, BRCA2, AP1S2, COPS8, EPS15, RPAIN, DPM3, SLC2A6, ZWINT, FAM174C, CASP1, ATP5MJ, MPIG6B, CCND2, NPFFR1, ITGA2, XK, NOLC1, ATP2C1

Down-regulated or lower (135):
NUS1P3, TOP2A, CD6, EED, CDV3, GTF2A1, EML3, DPY19L2P2, DDR1, MYL9, CD84, LINC00652, FGFR2, IKBKB, AIMP2, AKR1C1, KNL1, VPS72, FAM13A, CENPC, DUSP4, HCN2, DYNC2LI1, STAT5B, DDOST,
CCL18, LYRM1, NUP133, CES3, DCAF7, ELF4, SH3BP5, KYAT3, FTSJ1, CADM4, GPATCH8, AURKA, CDHR1, ATP2A3, DCAF6, ZC2HC1C, SLC25A16, CACNB1, GMIP, MAPKAPK2, ARL3, BRF2, GH1, FERMT2, GTPBP4,
EHBP1, GFI1B, AKT3, ERLIN1, ADD3, DCK, MACF1, RITA1, LINC01565, ILK, ASGR1, YJU2, EFNA4, CTAG2, SLC25A46, FBXO11, ACTR5, LYSET, ACSBG1, FBLN2, MVB12B, C2CD2, COA1, HROB, FBLN1,
DLEC1, CCL5, HNRNPH2, AP1M2, TCERG1, BLK, UBE3B, COIL, AIPL1, CDK5RAP3, DENR, EPRS1, CALY, TMCO1, EPHB1, CETN3, DNPH1, CALML3, BHLHE40, CYP1A1, DAXX, RUVBL1, ARHGEF40, CHAT, DOK2,
DEGS1, AMD1, MEF2C, KIF14, LINC00574, CCL19, CAMK2G, FEV, AMACR, NUDT21, NALF2, CEACAM5, GPR161, NIPSNAP1, ACVR1, HLA-DMA, TUBB6, CENPE, CENPA, RECK, CHIC2, ABCA2, DUSP3, ASB1, OXCT1,
GAPDH, TIMM17B, GLOD4, ALG12, GABRR2, CHCHD7, CDKL5, TSSK2, CD209, APOC4
